Experiment: MBD2 KD HMLER HUMAN GSE63234 RNASEQ UP
Species: Homo sapiens
Database: ChEA3 benchmark signatures
Content: genes that go up after a single transcription factor is knocked out, knocked down or overexpressed (GEO study)

Genes (252):
ACADVL, ACTR2, ADAM9, AKR1B1, ANGPTL4, ANXA1, ANXA2, APLP2, APP, AREG, ARF4, ARL6IP1, ARL6IP5, ARPC1B, ASPH, ATP5F1E, ATP6AP2, ATP6V0E1, B2M, B3GNT5, BNIP3, BTN3A3, BZW1, C1R, CALM2,
CANX, CAP1, CAPG, CAPZA1, CAPZA2, CAV1, CAV2, CD164, CDC50A, CDKN2A, CHCHD2, CIB1, CLIC1, CLIC4, CMPK1, COL1A1, COL1A2, COL5A1, COL6A1, COL6A2, COL6A3, COL7A1, COLGALT1, COPB1, COX6A1,
COX7C, CRTAP, CST3, CTSB, CTSD, CTSL, CYB5R3, CYCS, CYP1B1, DEK, DSTN, DUSP6, DUT, EFHD2, EFR3A, EID1, EIF1AX, EIF4G2, EIF5A, ELOB, EREG, ERRFI1, FAM3C, FAM91A1, FAR1,
FKBP1A, FN1, G3BP1, GFPT2, GNG12, GRB2, H3-3B, HIF1A, HIGD1A, HLA-A, HLA-B, HLA-C, HMGA2, HMGB1, HMGN2, HSPA8, HTRA1, HYCC1, IGFBP4, IGFBP7, IL6ST, ITGA3, ITGAV, ITGB5, ITM2B,
KCTD12, KDELR2, KIF5B, LAMC2, LAPTM4A, LENG8, LGALS1, LRRC58, LUC7L3, LY6E, LYPLA1, MATR3, MLF2, MORF4L1, MRC2, MRPL17, MT-ATP6, MT-CO1, MT-CO2, MT-CO3, MT-ND2, MT-ND4, MT-ND4L, MT-ND5, MT-ND6,
MTDH, MTPN, MYL12A, MYL12B, MYL6, NACA, NAP1L1, NARS1, NBL1, NCKAP1, NDFIP1, NME1-NME2, NME2, NPM1, NT5E, NUS1, PAPOLA, PCMT1, PCNP, PDIA3, PFN1, PGAM4, PGK1, PKM, PLOD1,
PLOD2, PLP2, PLS3, PPIA, PPIAP22, PPIB, PPP1CB, PRDX3, PRELID1, PRSS23, PSIP1, PTP4A1, QKI, RAB10, RAB2A, RAB7A, RAD21, RDX, REEP3, RPL22, RPL23AP42, RPL29, RPL39, RPL7, RPL8,
RPN1, RPN2, RPS18, RPS2, RPS21, RPS24, RPS2P46, RPS3A, RPS4X, RPSA, RTN4, S100A11, S100A2, S100A6, S100A9, SDCBP, SEC22B, SEPTIN7, SERBP1, SERF2, SERP1, SERPINE2, SH3BGRL, SH3BGRL3, SLC25A6,
SMAD5, SMIM14, SOD1, SP3, SPARC, SPCS3, SPOCK1, SPRED1, SPTSSA, SRGN, SRP14, SRP9, SRSF1, SRSF11, SUMO2, SYPL1, TBL1XR1, TERT, TGFBI, TGFBR2, TGM2, THY1, TIMP1, TIMP2, TMED2,
TMED5, TMED7, TMEM123, TMEM167A, TMEM263, TMEM59, TMPO, TNFRSF12A, TNPO1, TOP2A, TPI1, TPT1, TRAM1, TSC22D1, TWF1, UBB, UBC, UBE2D3, UBE2E1, UBXN4, UHMK1, VAPA, VMP1, YAP1, YTHDF3,
YWHAZ, ZRANB2
